IFN-gamma1b DB00033 human GSE5542 sample 2476
Homo sapiens, Enrichr library Drug Perturbations from GEO

Study: GSE5542
Set type: genes differentially expressed after treatment with a drug or compound
Resource: http://www.ncbi.nlm.nih.gov/geo/

Up-regulated or higher (334):
ACTN4, BATF3, PFDN5, TGIF1, SRGN, UBE2Z, TAP1, SQOR, CXCL5, TRIM28, RPS19, FKBP4, FAM111A, PABPC3, EEF1A1P9, APOL1, TEAD4, MT1X, PSMB9, TMED9, TSKU, COX6A1, SLC12A7, HMGN3, ISG15,
PPIF, C1R, POLR2L, CDIPT, DNAJC2, ACTG1, CD2AP, MIR1244-3, CTSL, VAPA, RNH1, RPL38, LBH, SRSF2, NUCB1, IMPDH2, EIF3H, RPS25, KRT8, EIF1, TRIM21, DNAJA2, APOL3, UBE2L6, MT1H,
TMEM208, C3, NOP56, TGFBI, HIF1A, TMSB10, OGFR, ECI2, MCL1, DYNLL1, RBCK1, SNRPF, C1QBP, DYNC1H1, MYC, PTMAP5, MATR3, PSMB4, APOL2, DDX3X, CD59, PPIB, GABARAPL3, UBE2S, RPS15A,
ZC3HAV1, UBC, TNFAIP1, ARL6IP1, UQCRQ, HK1, LXN, LAMTOR5, KIF2A, NPC2, NOP53, NFE2L2, SPTSSA, IFI35, PSMA1, GTF2A2, GLA, RIGI, SRSF9, ASPM, CASP8, C5orf15, S100A6, TRIM22, ADPGK,
NUP107, LGALS3BP, ZFP36, GHITM, SELENOF, NBN, NAA50, CHCHD2, TARS1, DDX60, TM2D3, LRRC59, LAP3, TBCA, ILF2, RPL39, MYD88, HNRNPA1P10, RIPK2, PDIA6, UBP1, FAU, SPP1, AP2S1, MT2A,
TASOR2, SLC25A28, COX7A2, EIF2AK2, GCNT3, RBMS1, WARS1, UBE2M, ENO1, NAMPT, IGFBP4, RALB, B2M, RAB27A, UGP2, IFITM3, CYCS, PSMA4, CEBPD, TNFRSF1A, PSMB8, SP110, IFITM2, PLS3, STAT3,
HNRNPA2B1, RPS14P3, RNF19B, HLA-B, GBP1, PLSCR1, SLC25A6, RPL36AL, DENND5A, IFI30, OAS3, TMEM126B, CEBPB, FLNB, ATP5F1B, HSPD1, GSTK1, CASP7, UQCRH, MORF4L1, S100A11, MX1, RLIM, ATP5F1E, PMP22,
DDX21, POMP, CALCOCO2, NME1-NME2, PSMB10, EIF4A3, HNRNPF, HLA-J, RPS12, MAFF, PPA1, CSRP1, RPL9, UBD, PSME2, PSMA5, CXCL2, TXNL1, DRAM1, CST3, IRF1, STOM, PSMB3, TDRD7, IGFLR1,
RACK1, CYP1B1, TUBB3, EIF4H, PMAIP1, SOD2, IMPA1, ALDOA, RNF114, AKAP12, AKR1B1, KARS1, FKBP1A, NDUFA1, RPL36, RPL11, PUM3, MRPL33, RPL22, APOL6, HNRNPA1, COA3, TMED3, ADGRE1, IDO1,
KYNU, AHSA1, VIM, MT1HL1, TGM2, EEF1A1, PLAAT4, IFIT5, IFI16, IL15, TNS3, HLA-E, PSMA6, ICAM1, ATP6V1B2, MTHFD2, GPX1, RPS11, DAD1, ADAR, RPS4Y1, PA2G4, C1S, RPL34, FAS,
RND3, MCM3, PTMA, HINT1, CCL2, TSPAN3, PSME1, CNBP, MET, PALM2AKAP2, POP4, SNX7, PARP12, HSP90AA1, LTBR, GCLM, IFIT3, DEK, ZNF410, RPL26, HLA-C, CCT2, RPS14, KIF18A, IRF9,
P4HB, NNMT, GGCT, CBR3, RPL18AP3, TOP1, DDX23, STAT1, STRA13, SECTM1, CTSS, NMI, PARK7, MORF4L2, GABARAP, PSMA3, CDC20, UGDH, NDUFB6, RARS1, RPS9, CXCL10, RCN1, IRF8, IRF2,
SAT1, MSRB1, TUBB, ANXA7, RPL17, TRAFD1, RAB5IF, RBM4, ITPKC, TPT1, RPL35, SLC1A5, DNAJA1, FKBP11, MELK, CSTF3, HLA-G, HLA-A, IL15RA, MTUS1, TYMS, ARHGAP29, TALDO1, CD47, GSTO1,
DYRK4, RPL12, IL32, DYNLT1, CREG1, YBX3, PFN1, CARS1, POLR2I

Down-regulated or lower (266):
AARS1, ABCG2, ABL1, ABR, ACLY, ACTB, ACTN1, ADM, AGPAT5, AGR2, AHNAK2, AKR1B10, AKR1C2, AKR1C3, ALDH1A1, ALDH3A1, AMIGO2, ANXA2, ANXA2P2, APMAP, ARL4A, ARL4C, ATIC, ATP1B1, ATP2A2,
ATP5F1A, ATP5PB, AXL, BAG3, BASP1, BCAP31, BEX3, BIRC2, BUB1B, C11orf68, CA12, CALM2, CAMK2N1, CAPN2, CAPNS1, CAV1, CCNB2, CCND3, CCNI, CCT4, CD24, CERK, CFL1, CLTC, CNOT7,
COTL1, CSGALNACT1, CSTB, CTBP2, DDA1, DDAH1, DDIT4, DDX1, DDX10, DDX47, DGKD, DKK1, EDN1, EEF1B2, EEF1G, EFHD2, EGFR, EIF2AK1, EIF3K, EIF3L, EIF4EBP1, EIF4G2, EIF5A, EPAS1, EPHA2,
EREG, ERH, ERP29, EZR, FA2H, FAM171A1, FBL, FHL2, FN3KRP, FNDC3B, FSCN1, FTL, FZD2, G6PD, GALNT10, GAPDH, GARS1, GCLC, GET1, GJA1, GPRC5A, GSE1, GSTP1, GTF2IP1, GTPBP8,
H4C3, HILPDA, HJURP, HMOX1, HNRNPA0, HNRNPAB, HNRNPH1, HSPA2, HSPB1, IARS1, ID2, ID3, IDH1, IER2, IER3, INAVA, INHBB, IRS2, ISCU, ITPA, JAK1, JPT1, JUND, KCMF1, KIF5B,
KPNA2, KRT18, KRT7, KRT81, LASP1, LDHA, LIF, LMCD1, LOC100507328, MALL, MAP2K1, MAPRE1, MDH1, MGST3, MICAL2, MID1, MISP, MLF2, MLLT11, MLPH, MORC4, MRPL3, MRPL42, MTCH1, MYBL1,
MYH9, NACA, NDUFB1, NDUFC1, NDUFS2, NDUFV1, NFKBIA, NHP2, NOP10, NQO1, NUAK1, NUAK2, NUCLEOLIN, NXN, ODC1, OPN3, ORMDL2, PACSIN2, PALLD, PBX1, PDCD6IP, PDXK, PDZD8, PFKFB3, PFKP,
PHB2, PLAU, PLCXD1, PLP2, POP5, PPME1, PPP1R3C, PRDX1, PRMT1, PRPF8, PRR13, PRSS23, PSMA7, RAC1, RGS2, RHOB, RPL10A, RPL13A, RPL13AP6, RPL19, RPL21, RPL23A, RPL24, RPL27, RPL28,
RPL41, RPL7A, RPL8, RPS15, RPS16, RPS23, RPS26, RPS27A, RPS27L, RPS3, RPS5, RRM2, RTN4, RTRAF, S100A10, SCRN1, SEC61B, SERINC3, SERPINE1, SFN, SHC1, SLC20A1, SLC25A3, SLC25A5, SLC26A2,
SLC38A1, SLC38A2, SLC3A2, SLC7A11, SLC7A5, SLC7A7, SMAD3, SOD1, SPDL1, SPINT2, SRP9, ST3GAL5, STRAP, TES, TIMM17B, TIPARP, TK1, TMEM97, TNFRSF10B, TNFRSF12A, TPBG, TPM1, TPX2, TRIM16, TSC22D1,
TUBA1C, TUBA4A, TUFM, TXNRD1, UBA1, UCHL1, UQCRFS1, USP7, WSB2, YWHAE, ZBED5, ZBTB38, ZFAND5, ZMIZ1, ZNF146, ZNF706
